Organism: Homo sapiens
Source: Enrichr library LINCS L1000 Chem Pert
Set type: genes differentially expressed after treatment with a drug or compound
Resource: https://clue.io/

Up-regulated or higher (3):
- CHD7 (chromodomain helicase DNA binding protein 7)
- ATP6V0C (ATPase H+ transporting V0 subunit c)
- CAPRIN1 (cell cycle associated protein 1)

Down-regulated or lower (26):
ATP2C1, BICD2, BNIP3, CAD, CUL9, FZD1, GABBR2, GUCY1B1, GUCY1B2, IL6ST, KAZN, NPEPL1, ORC1, PATJ, PATZ1, PLSCR2, PPFIBP2, PPIA, RPA1, RREB1, SLC25A4, SLC29A1, SOX11, TBC1D1, TGFBR2,
TGM1

Gene list: CPC014 VCAP 6H-mls-0425637.0001-10.0
